Glutamatergic Synapse Gene Module From Mouse Brain PMID20616000
Mus musculus, Enrichr library HDSigDB Mouse 2021

Study: PMID:20616000
Set type: gene signatures collected for Huntington's disease research
Resource: https://www.hdinhd.org/

Genes (222):
B4galt2, Kmt2a, Grina, Crip2, Dctn1, Mt3, Fmnl1, Serp1, Ypel3, Atn1, Egln2, Scn1b, Tulp3, Rpl21, Il13ra1, Arhgdia, Ache, Dmwd, Cxxc5, Dab2ip, Josd1, Prkar1b, Stard10, Klc2, Carm1,
Ubtf, Aatk, Apba2, Mmp17, Spock2, Gga1, Sec14l1, Ptprf, Pld3, Neurod2, Dnajc19, Epn1, Nfe2l1, Nrbp2, Smarca4, Selenos, Pkd1, Dlgap4, Dlg3, Ednrb, Sumo1, Sptan1, Rere, Ltbp4, Rap1gds1,
Palm, Rps6ka2, Trak1, Stxbp1, Gtf2a2, Grk2, Epn2, Ncdn, Cacng2, Mogs, Git1, Ccdc90b, Dmtn, Cx3cl1, Gtf3c1, Scn8a, Ptprs, Ptms, Dip2b, Gnao1, Ptprr, Ndfip2, Thy1, Mapk8ip3, Ptpa,
Bcan, Atxn7l3, Sptssa, Klk6, Camk2b, Adgrl1, Cacna1b, Otud7b, Rasal1, Rbck1, Grik5, Nell2, Icam5, Mypop, Impdh1, Rnf208, Smarcd1, Hdac5, Egln1, Lrp1, Zmiz2, Cic, Kcnj4, Fkbp8, Cacna1a,
Gpr162, Cacnb3, Slc22a17, Pkm, Elavl3, Nrgn, Thra, Trim28, Pip4k2c, Anapc5, Rfng, Slc25a39, Mast3, Pdxk, Arf1, Inpp5j, Faap20, Pi4ka, Atp1b2, Ptprn, Slc7a8, Kcnab2, Vamp2, Nfix, Eef2,
Fastk, Cyfip2, Olfm1, L1cam, Grid1, Actl6b, Ckb, Hsp90ab1, Fntb, Crmp1, Igsf8, Sugp2, Zfr2, Coro2b, Mgst1, Hdac6, Adrm1, Wbp2, Clptm1, Urm1, Degs1l, Gtf2i, Syn2, Cyb5r3, Prkcg,
Akt2, Ptov1, Prkaca, Psd, Eef1a2, Jag2, Klf13, Apc2, Nol7, Npdc1, Sncb, Cplx1, Dync1h1, Ncor2, Pigs, Sptbn2, Pcbp4, Abcb9, Igfbp4, Kifc2, Abhd8, Dlst, Tesk1, Fcho1, Pfkl,
Mrpl38, Ksr1, Kcns1, Cdk16, Lamp1, Syt7, Grin1, Cacna2d3, Mapre3, Ubr4, Pacsin1, Pitpnm1, Psma1, Esrra, Aldh9a1, Dtx1, Ssbp4, Mbd3, Celsr2, Chpf, Rogdi, Slc6a8, Maf1, Srsf4, Hsd17b11,
Csnk1g2, Adcy9, Capn1, Sst, Tnip1, Cd83, Bag6, Pcsk1n, St6galnac6, Adora1, Npy, Rnd2, Ap2a1, Atf6, Dnm1, Stx1a, Arf3, Ehmt2, Flot2, Trim46, Slc4a3, Pabpn1
